Set: K562 TANESPIMYCIN 1ΜM 24H
Species: Homo sapiens
Database: Enrichr library Sciplex Drug Perturbation Signatures 2025
Set type: genes differentially expressed after treatment with a drug or compound
Resource: https://jaspar.elixir.no/

Up-regulated or higher (498):
OSBPL8, SEMA3C, CLCN3, STAT5B, LNPEP, CPED1, MRPL13, EXD3, WWP2, ZNF652, INVS, ZNF148, RPL34, SLC38A6, PRPSAP1, WDTC1, ABCA8, TBC1D32, PRR14L, R3HDM2, ZFPM1, RPS12, FBXL20, MAPKAPK5, MICAL2,
YTHDC2, BIRC6, ATM, HNRNPLL, TRIM33, RPAP2, TGOLN2, CPQ, SGMS1, HDGF, KDM4C, PTH2R, ESPN, GLYAT, GDPD1, USP34, HEMGN, SLC25A37, PTCD3, EMSY, CUL3, GYPE, ZBTB35, NUP153, SPATS2,
COL18A1, MAP2K4, HBG2, SUPT6H, PPP2CB, BAZ2B, CYBRD1, SLC39A6, IGSF1, CHORDC1, PKN1, GON4L, CUL5, NPEPPS, N4BP2L2, SWT1, NPRL3, STRN3, SAMTOR, MED13, DENND4C, PAN3, SNX3, NIPBL, HELZ,
SRRM2, UBAP2, ZFC3H1, TOM1L2, RIPOR3, KEL, GPATCH8, MTHFR, ASAH1, DSPP, IL23R, ANKIB1, ZFAND6, FOXO3, ANKRD27, HACD3, INTS6L, KRT19, STAT2, PPIL2, IGF1R, CLEC16A, WDFY3, HSP90AB1, NUCKS1,
TBCK, ABI1, ZC3HAV1, TUT4, RPS27, HIRA, PAAF1, UBN2, ROCK1, UBXN2A, CCDC91, UBE4A, STAG2, KDM2B, GDNF, BMPR2, PCM1, ZNF609, CRPPA, BSDC1, PIGU, RPLP0, TMEM123, SETD2, ZER1,
FAXDC2, TBC1D2, INPP5D, UBR2, HSPB1, PRPF3, PRKN, NCOA1, NCOR1, CELF1, STAM, NIPAL3, CTSB, RHD, ERMAP, NBAS, GOLPH3L, PARD6B, TMEM260, SLCO1A2, NSMAF, DCAF6, CLTC, TANC2, SENP2,
DLG1, GSTK1, KMT5B, PRCP, AVL9, KDM7A, EPB42, IFT172, HBZ, TYW1B, ADAR, WAC, OGA, RPS9, UBR5, USP24, FRMD4A, TTC17, PLEC, SIRT2, ATXN2L, DCAF7, RFX7, DMD, COG5,
GLB1, CDK19, PARD3, CRTC1, SETD5, BABAM2, UBE2Z, AASDH, VPS13B, MYLK3, ATF7IP2, UBE2O, ST3GAL2, SPIDR, CEP350, PHIP, REV3L, JAK1, HIPK2, NAPEPLD, EIF2AK1, NUMB, PNISR, SEC22A, FARS2,
XRN1, KPNA6, UBR1, TBK1, BMAL2, ANO10, VPS41, PLEKHA5, SHLD1, SPECC1, MBD5, CR1L, PDXK, NFAT5, RBM39, JARID2, HIP1, LAMTOR4, RNF216, TMEM120B, NUP214, ACSM3, TET1, CLSTN1, TSC1,
TBC1D22A, GCNT2, SNX29, ST8SIA6, ACTR3C, CNOT4, NFATC2, SLC39A8, PPM1H, ABCB10, ATG10, ZMYM4, ATG13, AFF4, LRBA, FKBP11, LGR4, PPP1R21, AHNAK, PDCD4, ASH1L, RPLP1, USP47, UBE4B, KDM6A,
TANGO2, KAT2B, HSP90AA1, PRKAR2B, PPP1R12B, TANK, PRPF6, PIK3CA, EEIG2, URI1, RHCE, MCF2L2, NEMF, WNK1, DAAM1, CD99L2, CDC14A, CUX1, GPHN, SPG7, ADNP, GOLGA2, RHOT1, PHF21A, SPTA1,
SLC44A5, ARHGEF12, CALU, DYRK1A, PMEPA1, AKIRIN1, RICTOR, UROS, TXNIP, TCF7L2, EPC1, TFR2, SCAF8, COPB1, PYM1, RAD9A, ACTR2, OCIAD1, ZNF592, KDM5B, EPB41, GAPVD1, DENND4A, HDAC8, EXOC6B,
DNAJC11, RPS23, SENP6, KLHDC10, STX18, QRICH1, TMEM165, ARFGEF2, WRN, ATF6B, TNRC6B, RBM23, LTBP1, ICA1, ARFIP1, ENPP3, SEC13, PHYKPL, FBXL17, RAPGEF2, TMEM245, ZNF138, MFN2, NEK7, TSPAN32,
PLOD3, HMGCS1, SYDE2, ZNF292, KLHDC3, GLCCI1, MOB1B, NCOA6, ZKSCAN1, COL25A1, DDX6, USP33, CALN1, RELN, CRADD, HNRNPC, RPS18, MIGA1, ABHD3, BLVRB, EEF2K, OSBPL6, JAK2, MON2, SCAF11,
STYXL1, WDR37, MKRN1, SREK1IP1, FRYL, NPL, LRCH3, VPS13D, WDR59, FER, LSM14A, YY1AP1, TRAK2, EFCAB14, KLHL20, FAM117A, TFDP2, NETO2, NCOA2, MARF1, UQCRH, MXD4, PI4KA, SDCCAG8, RLF,
FBXO9, NBEAL1, TMEM63A, RBM26, ABO, PPP2R5E, SOS1, PHF14, KDM2A, MAU2, DENND1B, EXOC2, HUWE1, RABGAP1L, RNF138, FLOT1, UBE2R2, SSX2IP, KDM3B, UBR3, TBC1D23, HEATR5B, PCYOX1, P4HA1, ANAPC16,
COP1, ZMYND8, ZBTB44, TMEM131L, CCSER1, ACD, CLASP2, NOL4L, SLC35E2B, ADD2, ANAPC5, NLRP1, ZNF33A, RAB40C, ATP2B4, BRAF, SF3B2, MOB3A, ASXL1, ANK3, H2AC6, CEP192, FLOT2, ARIH1, CYTH1,
ATOSA, HECTD4, PFKFB4, CMTR1, ST3GAL3, ELL2, LDB2, INO80, ACYP2, WDR26, BUB1, MBOAT7, BPTF, ZNF346, ATRX, EVI5, TMEM164, SH3BGRL, PTEN, ZNF431, PHKB, TAPBP, CHD8, PPP2R5D, PPP1CB,
ARID3A, RHAG, DYNC2I1, CYP3A5, FOXP1, ZNF638, TENM1, KLHL18, AKAP9, IQGAP2, TBC1D5, KMT2A, SPG11, ZNF451, RPS6KC1, FAM13A, ABCC4, BCAS3, MFSD2B, RPS6, ZZZ3, ZNF496, GALNT10, EPS15, SREBF2,
ZBTB20, TMEM135, ASAP1, RPS19, CYB5R4, NSMCE2, AGPAT4, SUMF1, TRIM56, CA8, PKN2, ANK1, MACO1, MARK3, CTPS2, SLC30A10, ITFG1, FAM184A, HERC1, FYN, PRKD2, ZNF518A, RARS2

Down-regulated or lower (499):
TAF3, TOX4, PHTF2, PRKCA, SRMS, SKP1, SIN3A, PPM1E, LARP1, YES1, SF3A3, TPR, KIF13A, ADGRV1, PPP2R5A, KNTC1, RPL23A, CHD7, FKBP5, EXT1, PRELID2, DHCR24, NUP210, BCL2L1, TUBA1B,
DNAJC1, SLC38A1, GMPR, CFH, KCNQ5, NOP58, CERS6, PSMA1, MCM4, IQGAP1, NMU, EEF2, SQLE, HSPA9, PCDH9, MRPS11, ZFPM2, LDHA, PPARGC1B, ESYT1, FGF13, LIN28B, CRKL, RNF213, PICALM,
AGPAT5, DDX46, KIF20B, USP25, BZW2, KIF4A, MYB, XRCC5, KANSL1, GTF2F2, RCOR1, FNDC3B, UBA2, EZH2, BRIP1, MYO9B, E2F3, TTC7B, ENO1, NDUFAF2, BAZ1B, POLE2, WDHD1, NFATC3, SLC31A1,
PARD3B, RASSF3, RFC3, RFWD3, ATP1B3, RNPS1, SMC4, RANBP2, MAPK1, SUPT16H, SLC35F2, ITGA5, RAD18, PRKDC, YARS1, CSE1L, CDK6, CEP170, UBE2D2, HNRNPU, AAK1, SCG3, SUPT3H, UBE2L3, DEK,
FAM222B, SLC6A6, ARHGAP21, LRRC8B, MGA, FLNA, MGAT5, ELOF1, SND1, CCDC47, ACER3, TSEN2, DLGAP3, MACROH2A1, QKI, TJP1, HMGA1, FYCO1, NOL9, CTSC, AGO3, YWHAG, MSI2, IMMP2L, STAT5A,
HNRNPF, DBF4, EPRS1, CAVIN1, LRRFIP1, CMBL, EIF4G1, DOCK11, HDAC4, ARHGAP24, MBNL1, NUP155, NPAT, ANLN, EIF4G3, MYO3B, KMT2E, KIF21A, ANP32A, POLR1A, SELENOI, AHCTF1, KTN1, TSC22D2, ARID1A,
ITPRIP, NLK, AIG1, LRPPRC, IGF2BP1, NR6A1, PRKCB, RAP1GDS1, ARHGAP11B, SPTLC2, KIF2A, RPL22, POLA1, DNAJC5, YDJC, TCAIM, XRCC2, KHDC4, VASP, GNAS, RAP1B, PTPN7, PPA1, TUBB, CFAP161,
DNAH14, CCNI, TTC28, TRPS1, KNL1, PTPRS, SRPK1, WDR4, EFTUD2, ANKRD11, ANGPT1, PAICS, PRPF40A, GNL2, NUP160, GPC5, RANBP1, RPL10A, CTBP2, NUP93, DIAPH3, HBG1, MYO19, RUVBL2, SMCHD1,
EEA1, WWC2, TIMM17A, TAF15, RAB11FIP1, SH2B3, SCFD2, SLC3A2, BCL2L13, FSCN1, BACH2, SUCLG2, NCAM2, DDX56, SERBP1, SAMSN1, PFN1, ACTN4, KLHL23, TCF12, CTDSPL2, GSPT1, CASS4, ZYG11A, ACACA,
CDH12, MSH2, AFF1, TRPM7, RPL3, IGF2BP3, WWOX, SENP7, RBBP7, FANCA, SLC39A11, RTN3, ZFAND3, FBXO42, MTHFD1L, IPO9, PUS7, CARS1, RUNX1, MRTO4, SHLD2, SAMD4A, GABRE, GABRG3, SPTBN1,
CMSS1, QSER1, LPIN2, LRP8, DDX10, CLYBL, RANBP9, CBFA2T3, RSL24D1, POLR2A, GAB2, CNOT1, LDLR, RFX3, TALDO1, PIAS1, GART, RPS15A, POLR1B, TBL1X, ALDH1A2, CHCHD3, HNRNPR, ENOPH1, RSRC1,
MED27, CELF2, RPL30, SF3B3, RPL7L1, ABL2, AARS1, KLHL5, LIMS1, GATAD2B, ATXN2, DNMT1, CHD4, EIF4E, SMIM44, SLC1A5, GLUL, DNMT3B, GRAP2, POTEF, ELOVL5, RPS3, SLC2A3, ARL15, CCDC57,
SKA2, MACF1, STXBP5, GCLM, MAST2, PDIA3, CLIC1, NIBAN1, GGT7, SNRPA, TMEM116, GEMIN5, ZC3H4, ADIPOR2, TAOK1, OSBPL9, SLC35D4, NFE2L2, GATAD2A, GAPDH, SEMA3A, CMIP, CTPS1, FAF1, TXNRD1,
MUSK, ARHGAP6, ITCH, NCAPG2, TMEM209, ADGRB3, PBK, MDN1, OSBPL3, HSP90B1, CYTH3, SMARCC1, MAP4, SSBP2, CCSER2, MLXIP, MAPK8, MFGE8, ADAMTS14, PDPK1, NME1, PRRC2C, BCAT1, RAD51B, TAOK3,
SYNJ2, NLN, CORO2A, FANCI, EXOC6, KLHL22, EIF3I, PTBP3, ATAD2, RTN4, UNC13D, CLIP2, EP400, LIN9, ESRRB, FAT1, PA2G4, ZNF83, PKP4, SORT1, THRB, RNGTT, MACC1, MBOAT2, ACSL4,
UBQLN1, JMJD1C, SMARCC2, NAP1L1, SH3D19, GMDS, ILF3, F2RL3, ERBIN, PTPRA, CDC45, MMS22L, LAPTM5, RBL1, GFOD1, RPL27A, CAPRIN1, SPRED2, LRP12, SEPTIN9, TGFBR3, TPM4, AFG2A, SLA2, EIF2S3,
GSE1, SLC25A1, LYN, DCHS2, ATAD5, MAML2, LONP1, WDR43, MPZL1, XPR1, UAP1, MRPS34, BMP2K, AHI1, PRKD3, LAPTM4B, PDIA6, UBE3C, PTMA, ZNF562, VARS1, ZRANB3, SLC25A15, PPP2R5C, CHD1,
RAB33B, ATG7, RHOA, UBR4, LBR, SESN2, MKI67, NAA15, CCNY, NRF1, SMYD3, CNKSR3, PTBP1, TNFAIP8, RBMX, AK1, SCN9A, ZFYVE16, CHCHD2, NCR3LG1, RPF2, URB1, TNIK, TBL1XR1, P4HB,
MOB3B, MCPH1, SLC16A1, P2RX1, SMAP2, PCCA, RPLP2, POLE, SPRED1, EIF2S2, COX8A, CENPP, PHACTR4, NOC2L, DHX15, IQCB1, CCDC18, MSN, VAPA, PPIB, HEATR1, NR3C1, VCL, OLA1, PUM3,
KPNB1, UBE2D3, MAP2K1, TRIM27, DYNC1H1, SLCO2B1, TIMP1, ST6GAL1, LARP1B, BRCA1, BCOR, CLSPN, NCALD, ZCCHC7, PIK3CB, PLCL1, B4GALT5, IGF2BP2, DIAPH1, HOMER1, CMTM4, DST, ATP2A2, SLC25A21
